# BRD-A18763547_-666_HA1E_6.0_h_10.0_um

Organism: Homo sapiens
Source: Harmonizome dataset LINCS L1000 CMAP Signatures of Differentially Expressed Genes for Small Molecules
Set type: small molecule perturbation
Association: gene-small molecule associations by differential expression of gene following small molecule perturbation
Measurement: gene expression by L1000 assay

Increased expression (132):
- DDIT4 (DNA damage inducible transcript 4)
- ISG20 (interferon stimulated exonuclease gene 20)
- RNMT (RNA guanine-7 methyltransferase)
- INSIG1 (insulin induced gene 1)
- BTG1 (BTG anti-proliferation factor 1)
- TENT5A (terminal nucleotidyltransferase 5A)
- SPRY2 (sprouty RTK signaling antagonist 2)
- ZNF451 (zinc finger protein 451)
- HBB (hemoglobin subunit beta)
- NUPR1 (nuclear protein 1, transcriptional regulator)
- RB1CC1 (RB1 inducible coiled-coil 1)
- LARP6 (La ribonucleoprotein 6, translational regulator)
- ZFP36L1 (ZFP36 like 1 zinc finger CCCH-type)
- SPRED2 (sprouty related EVH1 domain containing 2)
- PCK2 (phosphoenolpyruvate carboxykinase 2, mitochondrial)
- JUND (JunD proto-oncogene, AP-1 transcription factor subunit)
- CLEC11A (C-type lectin domain containing 11A)
- CLEC2B (C-type lectin domain family 2 member B)
- 1060P11.3
- ACBD3 (acyl-CoA binding domain containing 3)
- MKRN1 (makorin ring finger protein 1)
- CEBPB (CCAAT enhancer binding protein beta)
- RAB9A (RAB9A, member RAS oncogene family)
- TGFBR3 (transforming growth factor beta receptor 3)
- XBP1 (X-box binding protein 1)
- RGCC (regulator of cell cycle)
- GAREM1 (GRB2 associated regulator of MAPK1 subtype 1)
- XIST (X inactive specific transcript)
- GABARAPL1 (GABA type A receptor associated protein like 1)
- GDF15 (growth differentiation factor 15)
- GLUL (glutamate-ammonia ligase)
- TXNRD1 (thioredoxin reductase 1)
- TGIF1 (TGFB induced factor homeobox 1)
- SLC67A1 (solute carrier family 67 member 1)
- RALA (RAS like proto-oncogene A)
- ARL4C (ARF like GTPase 4C)
- DNAJB2 (DnaJ heat shock protein family (Hsp40) member B2)
- KLHL24 (kelch like family member 24)
- GAB2 (GRB2 associated binding protein 2)
- KDM3A (lysine demethylase 3A)
- ITPR3 (inositol 1,4,5-trisphosphate receptor type 3)
- STX1A (syntaxin 1A)
- VAT1 (vesicle amine transport 1)
- TNIP1 (TNFAIP3 interacting protein 1)
- NFIL3 (nuclear factor, interleukin 3 regulated)
- GARS1 (glycyl-tRNA synthetase 1)
- TSC22D3 (TSC22 domain family member 3)
- DNAJB9 (DnaJ heat shock protein family (Hsp40) member B9)
- RPS6KA2 (ribosomal protein S6 kinase A2)
- VLDLR (very low density lipoprotein receptor)
- COQ8A (coenzyme Q8A)
- RRAGD (Ras related GTP binding D)
- RALGDS (ral guanine nucleotide dissociation stimulator)
- HECA (HECA ribonucleoprotein granule regulator)
- RRAGC (Ras related GTP binding C)
- ARMCX1 (armadillo repeat containing X-linked 1)
- INSR (insulin receptor)
- RIOK3 (RIO kinase 3)
- EEIG1 (estrogen-induced osteoclastogenesis regulator 1)
- PLAAT4 (phospholipase A and acyltransferase 4)
- CXCL8 (C-X-C motif chemokine ligand 8)
- UGDH (UDP-glucose 6-dehydrogenase)
- STAT1 (signal transducer and activator of transcription 1)
- NPC1 (NPC intracellular cholesterol transporter 1)
- EZR (ezrin)
- SEL1L3 (SEL1L family member 3)
- BMP2 (bone morphogenetic protein 2)
- PPDPF (pancreatic progenitor cell differentiation and proliferation factor)
- ASNS (asparagine synthetase (glutamine-hydrolyzing))
- SOX4 (SRY-box transcription factor 4)
- H1-0 (H1.0 linker histone)
- DUSP6 (dual specificity phosphatase 6)
- FOXO4 (forkhead box O4)
- NEAT1 (nuclear paraspeckle assembly transcript 1)
- PMAIP1 (phorbol-12-myristate-13-acetate-induced protein 1)
- KLHDC2 (kelch domain containing 2)
- TRIB3 (tribbles pseudokinase 3)
- GAS1 (growth arrest specific 1)
- FOXO1 (forkhead box O1)
- RAP1GAP2 (RAP1 GTPase activating protein 2)
- FOXJ3 (forkhead box J3)
- ACKR3 (atypical chemokine receptor 3)
- CDKN1C (cyclin dependent kinase inhibitor 1C)
- PXDN (peroxidasin)
- SQSTM1 (sequestosome 1)
- MNT (MAX network transcriptional repressor)
- OPTN (optineurin)
- UBXN7 (UBX domain protein 7)
- CTH (cystathionine gamma-lyase)
- PTN (pleiotrophin)
- N4BP2L1 (NEDD4 binding protein 2 like 1)
- TBL1X (transducin beta like 1 X-linked)
- TBC1D15 (TBC1 domain family member 15)
- HBP1 (HMG-box transcription factor 1)
- KLF6 (KLF transcription factor 6)
- HERPUD1 (homocysteine inducible ER protein with ubiquitin like domain 1)
- LDLR (low density lipoprotein receptor)
- DDIT3 (DNA damage inducible transcript 3)
- SLC38A1 (solute carrier family 38 member 1)
- CEBPG (CCAAT enhancer binding protein gamma)
- TKT (transketolase)
- WARS1 (tryptophanyl-tRNA synthetase 1)
- ARHGEF2 (Rho/Rac guanine nucleotide exchange factor 2)
- CD55 (CD55 molecule (Cromer blood group))
- IFITM1 (interferon induced transmembrane protein 1)
- CFD (complement factor D)
- MXI1 (MAX interactor 1, dimerization protein)
- EPS8 (EGFR pathway substrate 8, signaling adaptor)
- BHLHE40 (basic helix-loop-helix family member e40)
- MGLL (monoglyceride lipase)
- KLHL21 (kelch like family member 21)
- CLDN3 (claudin 3)
- IGHM (immunoglobulin heavy constant mu)
- YARS1 (tyrosyl-tRNA synthetase 1)
- XYLT1 (xylosyltransferase 1)
- ADAMTS5 (ADAM metallopeptidase with thrombospondin type 1 motif 5)
- AARS1 (alanyl-tRNA synthetase 1)
- STC1 (stanniocalcin 1)
- TNFAIP6 (TNF alpha induced protein 6)
- FGFR1 (fibroblast growth factor receptor 1)
- SLC3A2 (solute carrier family 3 member 2)
- WIPI1 (WD repeat domain, phosphoinositide interacting 1)
- HMOX1 (heme oxygenase 1)
- KLF4 (KLF transcription factor 4)
- VEGFA (vascular endothelial growth factor A)
- MSMO1 (methylsterol monooxygenase 1)
- CCNG2 (cyclin G2)
- PLAAT3 (phospholipase A and acyltransferase 3)
- ATP9A (ATPase phospholipid transporting 9A)
- NDRG1 (N-myc downstream regulated 1)
- MKNK2 (MAPK interacting serine/threonine kinase 2)
- CDKN1A (cyclin dependent kinase inhibitor 1A)

Decreased expression (114):
- COL4A6 (collagen type IV alpha 6 chain)
- EDN1 (endothelin 1)
- TGM2 (transglutaminase 2)
- HEXIM1 (HEXIM P-TEFb complex subunit 1)
- PRPS1 (phosphoribosyl pyrophosphate synthetase 1)
- MAGEA3 (MAGE family member A3)
- TIA1 (TIA1 cytotoxic granule associated RNA binding protein)
- FLRT2 (fibronectin leucine rich transmembrane protein 2)
- BCHE (butyrylcholinesterase)
- GADD45B (growth arrest and DNA damage inducible beta)
- PRAME (PRAME nuclear receptor transcriptional regulator)
- LEF1 (lymphoid enhancer binding factor 1)
- TNS3 (tensin 3)
- APMAP (adipocyte plasma membrane associated protein)
- CALM1 (calmodulin 1)
- PRKAG2 (protein kinase AMP-activated non-catalytic subunit gamma 2)
- PCTP (phosphatidylcholine transfer protein)
- RAMP1 (receptor activity modifying protein 1)
- GUCY1A1 (guanylate cyclase 1 soluble subunit alpha 1)
- BEX1 (brain expressed X-linked 1)
- CROT (carnitine O-octanoyltransferase)
- ATP2B4 (ATPase plasma membrane Ca2+ transporting 4)
- GLIPR1 (GLI pathogenesis related 1)
- SPCS3 (signal peptidase complex subunit 3)
- ALCAM (activated leukocyte cell adhesion molecule)
- CYB5A (cytochrome b5 type A)
- CSRP2 (cysteine and glycine rich protein 2)
- PDSS1 (decaprenyl diphosphate synthase subunit 1)
- DNAJA1 (DnaJ heat shock protein family (Hsp40) member A1)
- CD200 (CD200 molecule)
- UAP1 (UDP-N-acetylglucosamine pyrophosphorylase 1)
- ITGA6 (integrin subunit alpha 6)
- HACD1 (3-hydroxyacyl-CoA dehydratase 1)
- PPP1R3C (protein phosphatase 1 regulatory subunit 3C)
- WNT5A (Wnt family member 5A)
- DICER1 (dicer 1, ribonuclease III)
- RER1 (retention in endoplasmic reticulum sorting receptor 1)
- MAT2A (methionine adenosyltransferase 2A)
- LSM1 (LSM1 homolog, mRNA degradation associated)
- COX11 (cytochrome c oxidase copper chaperone COX11)
- MAGEA6 (MAGE family member A6)
- CEMIP2 (cell migration inducing hyaluronidase 2)
- SPTSSA (serine palmitoyltransferase small subunit A)
- BDNF (brain derived neurotrophic factor)
- CCN1 (cellular communication network factor 1)
- ANP32A (acidic nuclear phosphoprotein 32 family member A)
- ST6GAL1 (ST6 beta-galactoside alpha-2,6-sialyltransferase 1)
- CHCHD7 (coiled-coil-helix-coiled-coil-helix domain containing 7)
- LYPLA1 (lysophospholipase 1)
- SERPINF1 (serpin family F member 1)
- CCNA2 (cyclin A2)
- SKIC8 (SKI8 subunit of superkiller complex)
- MOK (MOK protein kinase)
- ID2 (inhibitor of DNA binding 2)
- HMGN3 (high mobility group nucleosomal binding domain 3)
- KRT6A (keratin 6A)
- TMEM45A (transmembrane protein 45A)
- FN1 (fibronectin 1)
- TIMP3 (TIMP metallopeptidase inhibitor 3)
- CP (ceruloplasmin)
- SLC25A4 (solute carrier family 25 member 4)
- PCP4 (Purkinje cell protein 4)
- POLR2L (RNA polymerase II, I and III subunit L)
- COL5A2 (collagen type V alpha 2 chain)
- FKBP14 (FKBP prolyl isomerase 14)
- CYCS (cytochrome c, somatic)
- TSEN2 (tRNA splicing endonuclease subunit 2)
- CD24 (CD24 molecule)
- TMEM14B (transmembrane protein 14B)
- COL4A5 (collagen type IV alpha 5 chain)
- DKK1 (dickkopf Wnt signaling pathway inhibitor 1)
- RRM2 (ribonucleotide reductase regulatory subunit M2)
- S100A8 (S100 calcium binding protein A8)
- CDH2 (cadherin 2)
- LGALS3BP (galectin 3 binding protein)
- ABCE1 (ATP binding cassette subfamily E member 1)
- MAP2K6 (mitogen-activated protein kinase kinase 6)
- SRSF2 (serine and arginine rich splicing factor 2)
- PPIF (peptidylprolyl isomerase F)
- MYD88 (MYD88 innate immune signal transduction adaptor)
- PSPH (phosphoserine phosphatase)
- NRIP1 (nuclear receptor interacting protein 1)
- CCND1 (cyclin D1)
- ALG6 (ALG6 alpha-1,3-glucosyltransferase)
- PDLIM5 (PDZ and LIM domain 5)
- MAGED1 (MAGE family member D1)
- EGF (epidermal growth factor)
- MTCL1 (microtubule crosslinking factor 1)
- PALLD (palladin, cytoskeletal associated protein)
- EFEMP1 (EGF-like fibulin extracellular matrix protein 1)
- PON2 (paraoxonase 2)
- FILIP1L (filamin A interacting protein 1 like)
- CNN1 (calponin 1)
- C3 (complement C3)
- SLCO1B3 (solute carrier organic anion transporter family member 1B3)
- GALNT2 (polypeptide N-acetylgalactosaminyltransferase 2)
- EXTL2 (exostosin like glycosyltransferase 2)
- POLE2 (DNA polymerase epsilon 2, accessory subunit)
- RPS4Y1 (ribosomal protein S4 Y-linked 1)
- PRSS23 (serine protease 23)
- NSF (N-ethylmaleimide sensitive factor, vesicle fusing ATPase)
- POP5 (POP5 ribonuclease P/MRP subunit)
- TSPAN6 (tetraspanin 6)
- SORD (sorbitol dehydrogenase)
- THBS1 (thrombospondin 1)
- HPGD (15-hydroxyprostaglandin dehydrogenase)
- HSPA1A (heat shock protein family A (Hsp70) member 1A)
- CTSC (cathepsin C)
- CALD1 (caldesmon 1)
- TMEM14A (transmembrane protein 14A)
- MYCBP (MYC binding protein)
- RXYLT1 (ribitol xylosyltransferase 1)
- MGST2 (microsomal glutathione S-transferase 2)
- OXTR (oxytocin receptor)
